Clopidol
Homo sapiens, Enrichr library LINCS L1000 Chem Pert Consensus Sigs

Set type: genes differentially expressed after treatment with a drug or compound
Resource: https://maayanlab.cloud/sigcom-lincs/#/Download

Up-regulated or higher (245):
RFC2, VWF, CLC, MSLN, LTBP3, APOBEC3B, TM9SF3, IFIT1, ADGRF5, FCGR2A, DNAJA3, PMP22, TENT5A, PFKM, CRK, AREG, COL5A2, STK38L, BCHE, CPA3, CFB, CGA, SNRPD1, TESC, RASA4,
NXT2, CSTA, CD248, RNASE1, CHMP4A, AKR1C3, TRIM28, EPS8, ZW10, ADARB1, RTP4, GADD45B, MYO6, TFPI, NR4A1, MPZL2, MSMB, SLC38A1, SPON1, EGR3, HBD, CST3, TNFAIP3, RNF144A, IFRD2,
TRIP6, LYZ, SLC37A4, RAMP1, TSPAN8, IPO13, SELL, CYP1A1, TARP, NFATC4, OBSL1, PRIM1, GATA2, PTP4A3, SEC61G, POLG2, ISG15, PPARG, CYTL1, ANKRD6, TNFSF10, ACTC1, RDX, KIF1B, MX2,
NRCAM, ISLR, CPS1, APOD, CYP4B1, KRT17, RYR1, SOWAHC, BGN, CP, S100P, GNA15, DAPK1, CLEC11A, IFI44, EFNA1, DDX46, CCL5, CPVL, DHRS2, OAS3, HERC5, RASIP1, LDHB, COX7A1,
COQ8A, DLD, PEG3, MAST4, FXYD3, ITM2A, APOLD1, ALAS2, OAS1, MN1, MYOF, SEC24A, LACTB2, GMPR, TWF1, SLN, LAMP5, FGFR4, CXCL10, PRKCH, AQP1, SELENOP, SMYD3, CHMP6, HSPB7,
PPP1R3C, CD93, FASTKD3, URI1, DOCK4, SERPINE2, COL2A1, NREP, PCDH17, CASP10, HSPB8, MEIS1, HERC1, NR3C1, BHLHE41, QPCT, GYPC, LSM5, RPS17, VCAN, BIK, TARBP1, FOSB, PRRX2, IFIT3,
FGG, BST2, AKAP7, RUNX3, METRN, PLD3, AKAP8L, EEF1A2, MAN2A1, LY6E, TPSB2, LAPTM4B, SPON2, EFNB3, KIF20A, NMI, PCLAF, ATP2B2, LMO2, PAN2, MTMR11, TPSAB1, PRKD3, MFAP2, RNASE3,
NME4, NYNRIN, ZFPM2, DNAJC12, SFN, CX3CR1, ABCG1, ARHGAP29, HSPA8, KLHDC8A, RNASE2, MAMLD1, HSD17B11, TENM1, KDM3A, IFI44L, CILP, PCSK6, MTUS1, ACTA1, EMILIN1, SPINK2, SPARCL1, FNBP1, CA2,
WASHC4, CTSG, CDKN1B, PLGRKT, TNNT1, HMG20B, ATG3, PLXDC1, APOL1, LMNA, CYC1, DMXL2, MEOX2, TACSTD2, NID1, AHSP, APOL3, CBS, PDGFRL, PLS3, DLC1, EIF5B, CFH, PLTP, FGA,
IFI27, TNFAIP6, F8, BTBD3, CKMT2, CPE, HERC6, SPINK1, SPRY1, TCF12, PLSCR3, RPRD1A, PDE8A, ERAP1, TSPAN12, TSC22D1, LGALS3BP, ELN, THBS4, LAP3

Down-regulated or lower (243):
PTPRCAP, EIF5, HAMP, CD19, BAG5, POU2AF1, PRR15L, ISL1, PLA2G2A, VPREB3, EVC, DYRK3, PDZRN3, CHGA, TUBB4B, CXCL6, RARRES1, CD37, HSD17B6, F3, SLCO4A1, CD52, SLIT2, MAGEA6, AUTS2,
LEPROT, GABRP, CCDC86, FGF9, CTSC, HSPA2, CD9, BRD1, ABR, OGFRL1, FBP1, STEAP3, ENC1, PTGIS, NPTX1, PDGFRA, STIP1, SOX9, SERINC5, CHI3L1, AP1S2, FBLN5, LPAR1, PAPPA, BCL11A,
PALLD, DACH1, DNAJA2, RND3, LTF, SLC16A1, TMEM164, PFN1, CLDN8, EFEMP1, CTSZ, GPNMB, MET, ITGB1BP1, ABCC3, MME, SCAF4, CRYBG1, LXN, RGS4, SLC12A8, RFTN1, INPP5F, CFAP298, ADAMDEC1,
SUPV3L1, EHF, MUC2, FBN2, DYNLT3, EIF2S3, SPOCK1, SERPINA1, OSBPL10, PFKL, HMGCS2, MBP, TCL1A, PDZK1IP1, SLC47A1, MAN1C1, ADH1C, ADH1B, PEX11A, NEFM, CWH43, KRT15, EPHB2, TKT, TBXA2R,
PCK1, RGCC, CTSB, POLD4, FLRT3, TOMM20, ALDH1A2, PSD3, DAD1, ST6GALNAC5, IL13RA2, TMEM47, CD40, CDCP1, IARS2, TIAM1, MREG, HMGA1, NTRK2, CORO1A, NFASC, CES2, OXA1L, PLAT, GPM6B,
TRAF5, KPNA2, CDC42EP3, PHKG2, ASS1, TMEM268, ENPP2, RUBCNL, APBB2, PBLD, SWAP70, PIP5K1B, WEE1, KCNK12, ENO2, POU4F1, USP9Y, NEK2, COL11A1, ABCC1, TOX, DZIP1, LTB, SPDEF, MAB21L1,
ST6GALNAC2, RMND1, E2F2, KRT23, SLC7A7, ENTPD5, TRAPPC2L, TAGLN2, AKR7A3, OLFM4, IL33, CKS2, PTGDS, EZR, MATN2, FGF2, PYCARD, PI3, AHNAK2, MS4A1, AMZ2, CHIC2, FAH, GLIPR1, NRIP3,
WNT5A, PIK3CD, PTX3, SURF1, BPHL, ARHGEF4, DDX3Y, IL11, CD79A, PAX5, FMO2, G6PD, SFRP1, LMO4, LIPG, TLK2, HPCAL1, UCP2, PLEKHM1, DNAJB6, LPXN, ALDOB, RIPOR2, PAMR1, FXYD6,
MMP12, KDM5D, PRR16, CYB5R2, RBM34, GCH1, SALL1, HLA-DQA1, SRPX, CDCA4, OXTR, CD59, PHKA1, AGTR1, RPS4Y1, SPRY2, PROM1, F12, SMURF2, PRSS12, TAGLN, KLF9, SLC1A1, NELL1, CAPZB,
NEBL, CXCL14, PLOD2, RCAN1, COBLL1, LOX, NES, DIPK1A, LRRN3, STMN2, BANK1, CEP57, ITPR3, STAP1, STAG3, NUTF2, MOXD1, SORBS2
